Organism: Homo sapiens
Source: Enrichr library LINCS L1000 Chem Pert Consensus Sigs
Set type: genes differentially expressed after treatment with a drug or compound
Resource: https://maayanlab.cloud/sigcom-lincs/#/Download

Up-regulated or higher (244):
SH3GL3, EIF3J, ELP5, FPGS, HBEGF, TNNI1, IL13RA2, AGPAT5, ICAM1, SNRPB, PUDP, CLIC3, MRPL12, GOLM1, SULF1, RTN2, TFF1, GPM6A, CSRP3, DPM3, PRELID3B, BCL2L1, CSE1L, CHGB, PTGER4,
STMN2, ID4, EFHD1, ADAMTS5, GANAB, CNPY3, CASP10, HBD, NAV3, FOSL1, PRNP, ATG3, ETS1, FHL2, ATP2A1, MCL1, DKK1, HSD17B6, SUV39H1, TG, GALNT3, CPE, MED13L, CDK6, NETO2,
IGFBP2, TGFB1, PDIA3, ABCB4, VBP1, SLN, EIF1AX, MAP7, LY6E, LIPG, U2AF2, CD93, CYBRD1, ID3, MAN2A1, EML3, EMP3, FAM3C, FEZ1, PTRH2, PDLIM3, HMGB2, FSCN1, HACD3, COMP,
EMC6, SFRP4, NDUFAF1, NRCAM, EIF5A, TMSB15A, TNNT1, TSPAN5, SMC1A, SPHK1, KIFC1, NAA15, EDN1, MOB4, SUPV3L1, PIP5K1A, PTPRZ1, TRIM28, CDR2L, DNM1L, PRMT1, LAMP3, CAV1, JUNB, DUT,
SLC1A3, MYO1B, CYP27B1, SLC43A3, PLAUR, AMOTL2, UGT2B28, TNNC2, TTN, PPP2R5E, SLC38A1, JPT1, RHOD, CD58, REEP1, DLC1, AMIGO2, UBE2C, KPNA2, ATP2B1, CAVIN2, ITGB4, ESRP2, ALCAM, CKM,
LSM3, TMEM267, JAM3, EXOSC4, GRB14, LSM7, PTHLH, MRPL58, P3H2, TPD52L2, HAT1, TYMP, CHST2, TPD52, PCNA, WDR7, UBE3B, MYL1, RGS2, LTF, NLRP2, PBX3, TEAD4, SERPINE2, NT5DC2,
ITFG1, MRPL23, SPTLC1, TM9SF3, HLA-DQB1, EIF2S3, NUCB1, RASIP1, NDUFAF4, HMBS, HSPA5, CPOX, MMP9, KRT7, ANPEP, THBS4, PLEKHJ1, SCRG1, RALGDS, TMX1, SNRPG, SLC16A1, THBS2, CD36, PLA2G2A,
HACD1, ID1, RDX, LMNB2, CPB1, MYBPC1, POLG2, S100A8, NUDT11, LMNB1, MAP2K4, CALCRL, MAPKBP1, TMEM87A, PDSS1, NUP85, EGR3, RAD23B, FAP, PTBP3, GSDME, CDC20, SLC7A1, SLC7A5, EREG,
FASTKD1, ARPP19, CCDC47, AREG, SLC5A6, REEP5, NOP10, PUS7, ACTC1, TIMM13, CA2, PCSK6, SIAH2, MRPS7, ATP11B, CILP, U2AF1, CADM1, MYOT, UBE2S, MCUB, PPIB, MYL2, CCNE1, SMAD4,
USP7, MRPS30, TFDP1, ACAA2, HMGCS2, YWHAE, FABP5, CHST15, EGR2, SOCS2, CBR3, SPEN, TENM3, DSE, ERGIC2, MDFIC, ADM, AEBP1, CYB5R2

Down-regulated or lower (249):
SCGB1A1, AHCYL1, TRAF5, HLA-DQA1, MGLL, NAV2, ATP6V1E1, ACTG2, TIMP4, A2M, LTBP1, SCD, RAMP1, SLC6A14, MAN1C1, MICAL1, FAM107A, CSRP1, FDFT1, PABPC3, GNE, DHRS9, GNG12, KANK2, FGG,
SPINK1, PPARG, IDI1, OSBPL1A, ITM2C, HOXB7, OAS1, IGBP1, IKZF1, KDELR3, DDIT3, ATF3, CYFIP2, APOBEC3B, TUBB2A, RSRP1, PEPD, SIX1, MBNL2, CFD, SQSTM1, E2F2, FYB1, DNAJB1, SELENOP,
DMD, MAP9, LDOC1, LITAF, ADAM28, TSPAN8, IGFBP1, IFI44L, IKBKE, PMEL, PPOX, MYLIP, CYP4B1, CXCL13, CTSA, CDC45, CEBPB, JCHAIN, PLAT, NPTXR, CNIH3, ABCC3, CD3D, MCF2L, PIK3IP1,
CEACAM6, TSC22D3, NPRL2, PTN, SHB, GPNMB, TESMIN, TFPI, TSPAN3, IFT27, IL7R, CLIC4, OXR1, MT1X, RGS1, AGR2, AKR7A2, VNN1, BIRC3, PLEKHB1, ARHGAP32, SPRED2, CPM, RBPMS, EFCAB14,
CRYBG1, HOXB6, VAMP7, APOD, AHNAK2, LPP, TCN2, TMT1A, PRAME, FAM50A, CP, TACC2, PCOLCE2, SMARCA1, ARID5B, PEG10, DAB2, MS4A1, TRIOBP, SELL, CXCL14, TSC2, ARHGEF40, RORA, MAGEA12,
TIMP3, RUNX3, GPX2, MEIS1, SLC25A1, TMEM63A, PITX1, MCAM, SMYD3, SPINK5, PPM1H, ZC3HAV1, BCR, DDX3Y, TTC3, ALDH4A1, MARF1, ARHGEF18, AKAP13, MSMB, PSMB8, RPS4Y1, ZBTB16, KDM5D, C3,
UCP2, CLGN, RIPOR2, AKR1A1, CRISP3, CHN1, MSX1, AAMDC, COL21A1, DEFB1, PDZD8, C7, PAK1, BMP5, NPIPA1, RFNG, SORL1, LGR5, LPIN1, CHRDL1, TAX1BP1, INSIG1, PRKAR2B, MAGEA1, PIK3R1,
MAGEA6, IFI27, USP18, TOX3, CLDN10, NVL, CAST, SP110, QDPR, TGFBR3, ITPKB, OLFM4, SERPINI1, FADS1, ARID4B, SLC15A2, MGST3, MATN2, POU2AF1, PLAC8, YPEL5, HPGD, MCOLN1, MAGEA3, L1TD1,
IFIT1, BCAT1, CETN2, ENPP4, ITM2A, IDH1, TENT5A, SLC1A1, PTEN, BTG1, TXNIP, RABGAP1L, HNMT, CCL20, SNX7, STUB1, NPC2, RRAGC, TBX3, DDIT4, GDF15, ADD3, ALOX5, FOXG1, LGALS3,
ALDH1L1, TCN1, TMEM255A, EIF1AY, GRN, SRPX, CEACAM5, TRIB2, PPFIBP2, SATB1, STAP1, FAM114A1, RSF1, VAMP1, ALDH2, MRPL40, TNS1, LCK, CD69, CTSH, GULP1, GPX3, FOXF1, LRIG1

Gene set: Dihydrosamidin
